Organism: Mus musculus (genes given as human orthologs)
Source: ChEA3 benchmark signatures
Content: genes that go down after a single transcription factor is knocked out, knocked down or overexpressed (GEO study)

Genes (251):
COL4A1, SMDT1, PLAC8, RPLP2, IGF2BP2, PPM1G, CTSD, PSMB5, PROCR, PCBP1, PRPF6, SCARB1, AHSP, TRAPPC10, MPO, ODC1, PYCR2, FAT1, ETFB, PSAP, MTHFD2, CDT1, PHB2, NUDC, PGD,
MDH2, PHF10, MRPL2, CYC1, ACSL5, SARS1, LDOC1, CFL1, HSPB1, RPL28, DNMT1, KDM6B, LDHA, ALDOA, ACTN4, EIF4G1, TPI1, PDCD11, ATP5F1D, C1QBP, EIF3G, KLF1, SF3A2, NUDT4, NOCT,
FYRD1, LGALS1, HSP90AB1, MYH7, TRIM25, MARS1, CCNE1, TKT, PFDN6, USP10, SFMBT2, EDF1, LAMP1, TGM2, KRT19, LRRC47, CS, HARS1, PTGR1, EEF1G, RHD, RPL37A, CDC6, TPM2, RPL19,
CTNNBL1, EIF3F, SRSF4, VAMP8, GTF2F1, SLC2A1, VASP, RPL8, CHD4, REXO2, GJB5, HK2, ANP32B, SLC4A1, BLVRB, NOP53, BPTF, NDUFV1, ARHGDIA, ALAS2, NDUFB10, NOP56, PLIN2, TFPI, RPL13A,
UBTF, COX5B, FHIP2B, ASNS, RPS19, UBAC1, DROSHA, LIG1, MOGS, RPIA, PLAC1, TRIM10, PACSIN2, PPRC1, PHLDA2, TMEM14C, NDUFB7, HNRNPUL1, GATA1, CDC34, UBC, IER3, PIGQ, SSRP1, MYBBP1A,
RRS1, CRELD2, RPS10, SNRPD2, RPS4XP3, SRSF9, CTSZ, UROD, PFN1, KRT7, CDCA8, PABPC4, EIF3D, TALDO1, UBE2V1, TIMM13, BEX1, NARS1, LSM4, SLC25A37, POM121, KDM1A, CPSF1, ANXA5, TMEM234,
YBX3, GRN, MYADM, TUBA4A, GLRX5, CD9, EIF3I, RPL11, EIF4B, SLC39A7, NDUFS2, CPSF3, SMARCA4, NAXE, GJB3, ALDH9A1, ALAD, ADGRF5, GALK1, GPX1, PRR13, SAMM50, INTS5, PABPN1, RPL36,
LONP1, PPP1CA, ERRFI1, HNRNPU, NDUFS7, GSN, BASP1, HEMGN, IMPDH2, HMBS, LARP4B, MAGEB16, UBXN1, LYAR, EIF1, GSTP1, NOLC1, CDKN1C, SNX17, SEPTIN9, SAP30L, SULF2, TFAP2C, FAU, APRT,
LGALS3, SRRM2, MT2A, ACP5, PGAM1, DSP, ERMAP, NR1I4, DAP3, EIF3C, RPL18, RPS11, COX6A1, PF4, ACADVL, PLET1, CTSS, COX4I1, MCM5, SRM, COL4A2, RPL14, FBL, FDX1, ACAT2,
PABPC1, SRRT, PSMD3, NDUFA13, RPS15, RPL13, MYO18A, DDX39A, ATAD3A, PPAN, KRT8, SIN3B, ADM, AMPD2, PDAP1, PIEZO1, MACROH2A1, CSF1R, SERPINE2, TMSB10, ZC3H18, HUNK, BRD4, HEXA, KRT18,
LARP1

Experiment: RUNX1 KO MOUSE GSE2592 CREEDSID GENE 973 DOWN
